Organism: Homo sapiens
Source: Enrichr library RNAseq Automatic GEO Signatures Human
Set type: genes differentially expressed between conditions of a GEO RNA-seq study

Up-regulated or higher (250):
ABCA12, ABCC1, ABLIM1, AC004951.5, ACSS1, AFAP1L1, AGK, AGPS, AHR, AKIRIN1, AKTIP, ALPK1, ANKFN1, ANKRD33B, ANO1, APBB2, ARHGEF2, ARHGEF37, ASAP3, BACE2, BDNF, BEND6, BICDL1, BTF3L4P2, BTG1,
BTG4, CA2, CAMK2A, CARMIL3, CATSPER3, CAV1, CBX2, CCDC112, CCDC88C, CCNA1, CDKN2B, CDS1, CDV3, CELF2, CEP20, CEP57, CHP2, CILP, CIPC, CLDN1, CLIC4, COL5A3, COX19, CPM, CSNK1A1,
CYP1B1, CYRIA, CYRIB, DCLRE1C, DDAH1, DEPTOR, DLX5, DNAJB9, DSC3, DSG1, DUSP8, ECM2, EFNA5, EFNB2, ELF4, ENTPD5, EPHB6, ERLIN1, ETS2, ETV6, EVI5, EXOSC6, FAM120AOS, FAM222B, FAM89A,
FANCE, FBXO8, FLVCR2, FOXP2, GAB2, GABPB2, GAREM1, GAS1, GATA6, GFOD1, GID4, GLTP, GNAL, GNL3L, GPNMB, GPT2, GRAMD1C, GSE1, HAPSTR1, IFNGR1, IGFBP5, INHBB, INTS14, IQANK1, IQCB1,
IRAK4, IRF2BP2, IRX6, ITPRIP, JAZF1, KAZN, KCNE1, KLF12, KLF4, KLRG2, KRT10, KSR1, KSR2, LDLRAD3, LHFPL2, LIMS1, LMLN, LMO4, LOC102723475, LRATD1, LRRC1, LRRC8B, LRRC8D, MAFG, MAL2,
MALT1, MAN2A2, MAOB, MAP2, MAPK15, ME1, MFHAS1, MFSD6, MIOS, MLLT3, MPIG6B, MPRIP, MTF1, MTSS2, NCOA7, NEURL1B, NFIX, NOD2, NOTCH3, NPAS2, NPC1, NPR3, NT5C3A, NUCKS1, NUP54,
NWD2, OSBPL6, OXSR1, PARP16, PDCD4, PIEZO1, PITPNM3, PKD1, PLA2G12A, PLA2G4F, PLAGL2, PLEKHG1, PLPBP, PM20D2, PMS2, PNPLA1, POU2AF3, PPARGC1A, PPP1R21, PPP2R2C, PPRC1, PROSER1, PRRG4, PSAT1, PTP4A1,
PXK, RAB3IP, RAB7A, RAD51D, RAPGEFL1, RARB, RASGRP1, REPS1, RETREG1, RFFL, RHPN2, RIOK1, RMP64, RNF144B, RNF145, RP11-453E17.3, RP11-500M8.7, SART3, SBF1, SEC31A, SEMA3G, SERPINB2, SETD7, SFT2D2, SH3BP5,
SH3GL3, SLAIN2, SLC28A3, SLC37A3, SLC60A2, SLC7A5, SLCO2B1, SNX24, SPTBN2, SRPRA, SSBP2, STK3, SYBU, SYPL1, SYT7, TBC1D16, TBL1X, TIMP3, TLE1, TLR5, TMEM123, TMEM243, TMEM47, TNFRSF11A, TNFSF11,
TPM3, TPPP, TRIL, TSC22D3, TSPAN14, UAP1L1, UBE2D1, UNC5B, UST, VKORC1L1, VPS26A, VPS26B, WDFY2, XK, XPO5, YBX3, YWHAZ, ZBED3, ZBTB2, ZBTB7A, ZFYVE28, ZNF354A, ZNF385B, ZNF442, ZNF664

Down-regulated or lower (250):
ABCG4 AC234582.1 ACTN1 ADORA2B ALDH3B1 ALDH7A1 ALOX15B ALPL ANXA6 APOL1 APOL2 APOL3 ARHGDIB ARHGEF40 ARL11 ARL4C B3GNT3 B4GAT1 BEX4 BLOC1S5 BMERB1 CA11 CACYBP CADM1 CAPN12
CCDC8 CCL22 CCN1 CCN2 CCNJL CD59 CD6 CDH11 CDKN1A CEACAM1 CEACAM7 CFAP144 CFAP251 CHPF2 CHST4 CHST9 CKMT1A CKMT1B CLCA3P CLDN17 CLEC2B CMTM3 CTSZ CX3CL1 DEGS2
DENND2B DGLUCY DHRS9 DKK1 DLG4 DLL1 DNAJB13 DNM1 DOK7 DTX3 EDN1 EFEMP2 ELN EMP3 ENC1 EPS8L1 ETV4 FAM3B FAM3D FBLN2 FBLN7 FCHSD1 FES FETUB FOXO6
FUCA1 FUT2 GALM GCNT3 GMPR2 GNAI2 GNB1L GNG11 GPSM3 GSDMC H2AC19 HCCS HMGN2 HSD17B14 HSP90B1 HYAL1 ICAM1 IFI6 IFIT3 IGFBP4 IGFBP7 IL11RA ISL1 ITM2C IVD
KBTBD3 KCNJ15 KCTD14 KIF7 KLHDC7A KLK12 KLK13 KLK5 KLK6 KLK7 KLRK1 KRT16P2 KRT16P6 KRT24 LBH LDHB LGALS9 LGALS9B LIMD2 LIX1L LOXL2 LRG1 LSP1 LYN MAGED2
MAGED4 MAGEE1 MARCKSL1 MARVELD1 MCAM MED31 MFAP1 MFAP2 MMP2 MRAP2 MRFAP1L1 MROH3P MSMB MUC1 MUC20 NAP1L1 NASP NCCRP1 NDRG2 NEFH NEK6 NTF4 OAS1 OLFML3 OSBPL7
OSGEP PADI1 PADI3 PC PDE4C PDPN PIP PLAC8 PLEKHO2 PPT2 PRICKLE4 PROCR PRSS22 PRTFDC1 PSG4 PTAFR PTHLH PYROXD2 RAB17 RAB3A RAC2 RAPGEF3 RASD2 RBM23 REXO2
RHBG RIDA RMI2 RNASE7 RSPH1 RTL8B S100A8 S100A9 SALL2 SAT1 SCARF2 SCN4B SCPEP1 SEC14L2 SEMA3B SENP2 SERPINA1 SERPINB1 SERPINE1 SERPINH1 SLC16A2 SLC39A2 SLC5A1 SMARCD3 SMIM10L2B
SMOC2 SMTN SNCA SPARC SPDEF SPEG SPMIP8 SRPX2 ST6GALNAC1 STING1 STRA6 SUOX SV2A SYDE1 SYT12 SYT17 TACC3 TCN1 TFF3 TFPI2 TIMP1 TMEM139 TMEM200B TMEM45B TMEM71
TMPRSS11E TMPRSS2 TNFSF9 TNS2 TP53I11 TP73 TPM2 TRIM21 TRO TSPAN1 TSPYL2 TTC38 TTC9 TUSC3 UBA7 UCP2 VASN VIM WDR6 WNT7A ZBED2 ZBTB47 ZDHHC7 ZG16B ZNF853

Gene list: Ets Homologous Critical Dysfunction GSE85402 1
Study: GSE85402
